Organism: Homo sapiens
Source: Enrichr library LINCS L1000 Chem Pert
Set type: genes differentially expressed after treatment with a drug or compound
Resource: https://clue.io/

Up-regulated or higher (54):
- ADIRF (adipogenesis regulatory factor)
- AGT (angiotensinogen)
- AMIGO2 (adhesion molecule with Ig like domain 2)
- ANK3 (ankyrin 3)
- ARID5B (AT-rich interaction domain 5B)
- ASS1 (argininosuccinate synthase 1)
- BEX1 (brain expressed X-linked 1)
- CCN2 (cellular communication network factor 2)
- CCN3 (cellular communication network factor 3)
- CD200 (CD200 molecule)
- CEBPD (CCAAT enhancer binding protein delta)
- CEMIP (cell migration inducing hyaluronidase 1)
- CHI3L1 (chitinase 3 like 1)
- COMP (cartilage oligomeric matrix protein)
- CRYAB (crystallin alpha B)
- DCN (decorin)
- DKK1 (dickkopf Wnt signaling pathway inhibitor 1)
- DKK3 (dickkopf Wnt signaling pathway inhibitor 3)
- DSP (desmoplakin)
- DUSP1 (dual specificity phosphatase 1)
- EFEMP1 (EGF-like fibulin extracellular matrix protein 1)
- GSAP (gamma-secretase activating protein)
- ID4 (inhibitor of DNA binding 4)
- IFITM1 (interferon induced transmembrane protein 1)
- IGHM (immunoglobulin heavy constant mu)
- IRS2 (insulin receptor substrate 2)
- KIF5C (kinesin family member 5C)
- LAMC2 (laminin subunit gamma 2)
- LOC100272216
- LPIN1 (lipin 1)
- LXN (latexin)
- MAP3K4 (mitogen-activated protein kinase kinase kinase 4)
- MTSS1 (MTSS I-BAR domain containing 1)
- MXRA7 (matrix remodeling associated 7)
- NUPR1 (nuclear protein 1, transcriptional regulator)
- OPTN (optineurin)
- PAM (peptidylglycine alpha-amidating monooxygenase)
- POLD4 (DNA polymerase delta 4, accessory subunit)
- PROM1 (prominin 1)
- PTGIS (prostaglandin I2 synthase)
- RASGRP1 (RAS guanyl releasing protein 1)
- RBP1 (retinol binding protein 1)
- RRAS2 (RAS related 2)
- SATB1 (SATB homeobox 1)
- SERPINE1 (serpin family E member 1)
- SERPINE2 (serpin family E member 2)
- SORBS2 (sorbin and SH3 domain containing 2)
- SULF1 (sulfatase 1)
- TNFRSF11B (TNF receptor superfamily member 11b)
- TSC22D1 (TSC22 domain family member 1)
- TSPYL5 (TSPY like 5)
- TUSC3 (tumor suppressor candidate 3)
- TXNIP (thioredoxin interacting protein)
- VCAN (versican)

Down-regulated or lower (52):
- MKI67 (marker of proliferation Ki-67)
- ENO1 (enolase 1)
- COLEC12 (collectin subfamily member 12)
- MYBL2 (MYB proto-oncogene like 2)
- GPNMB (glycoprotein nmb)
- TK1 (thymidine kinase 1)
- NET1 (neuroepithelial cell transforming 1)
- GINS2 (GINS complex subunit 2)
- GINS1 (GINS complex subunit 1)
- SPP1 (secreted phosphoprotein 1)
- TFRC (transferrin receptor)
- TIMELESS (timeless circadian regulator)
- PSIP1 (PC4 and SRSF1 interacting protein 1)
- CDK2 (cyclin dependent kinase 2)
- CDC25A (cell division cycle 25A)
- HOXB7 (homeobox B7)
- CENPU (centromere protein U)
- RFC2 (replication factor C subunit 2)
- EIF5A (eukaryotic translation initiation factor 5A)
- MTHFD2 (methylenetetrahydrofolate dehydrogenase (NADP+ dependent) 2, methenyltetrahydrofolate cyclohydrolase)
- UBE2S (ubiquitin conjugating enzyme E2 S)
- AK4 (adenylate kinase 4)
- DDIT4 (DNA damage inducible transcript 4)
- PBK (PDZ binding kinase)
- PCNA (proliferating cell nuclear antigen)
- RNASEH2A (ribonuclease H2 subunit A)
- HK2 (hexokinase 2)
- EXO1 (exonuclease 1)
- SHCBP1 (SHC binding and spindle associated 1)
- SUV39H1 (SUV39H1 histone lysine methyltransferase)
- PARP2 (poly(ADP-ribose) polymerase 2)
- SRGN (serglycin)
- CCNE2 (cyclin E2)
- DTL (denticleless E3 ubiquitin protein ligase adapter)
- CXCL8 (C-X-C motif chemokine ligand 8)
- MCM10 (minichromosome maintenance 10 replication initiation factor)
- ASCC3 (activating signal cointegrator 1 complex subunit 3)
- CDC6 (cell division cycle 6)
- MLLT11 (MLLT11 transcription factor 7 cofactor)
- KLK11 (kallikrein related peptidase 11)
- NCAPH (non-SMC condensin I complex subunit H)
- CDC45 (cell division cycle 45)
- ATAD2 (ATPase family AAA domain containing 2)
- BNIP3 (BCL2 interacting protein 3)
- ZFP36L1 (ZFP36 like 1 zinc finger CCCH-type)
- KPNA2 (karyopherin subunit alpha 2)
- RFC3 (replication factor C subunit 3)
- FABP5 (fatty acid binding protein 5)
- AKR1B10 (aldo-keto reductase family 1 member B10)
- DHRS2 (dehydrogenase/reductase 2)
- ASF1B (anti-silencing function 1B histone chaperone)
- AURKB (aurora kinase B)

Gene list: LJP006 HS578T 24H-QL-X-138-0.37
